triflupromazine
Homo sapiens, DSigDB

Evidence: expression signature from Connectivity Map microarrays

Down in HL60 cells (6):
- AP1S1 (adaptor related protein complex 1 subunit sigma 1)
- CCNE2 (cyclin E2)
- GIT1 (GIT ArfGAP 1)
- NCOA1 (nuclear receptor coactivator 1)
- PPP3R1 (protein phosphatase 3 regulatory subunit B, alpha)
- TAF15 (TATA-box binding protein associated factor 15)

Up in HL60 cells (1):
- DLX2 (distal-less homeobox 2)

Up in MCF7 cells (2):
- ATF3 (activating transcription factor 3)
- EGR1 (early growth response 1)

Down in PC3 cells (1):
APP
